CRCGN015_MCF10A.WT.HP_24H:N13
Homo sapiens, Harmonizome dataset Carcinogenome Chemical Perturbation Carcinogenicity Signatures

cobalt sulfate heptahydrate 100.3 um perturbation at 24 h in MCF10A.WT.HP (Carcinogenome)

Set type: small molecule perturbation
Association: gene-small molecule perturbation associations by differential expression of gene following small molecule perturbation
Measurement: gene expression by L1000 assay

Increased expression (24):
AGR2 ADGRE5 ADO HBA1 EPHB2 KDM5D EIF1AY DDX3Y SPAG4 TGFBR2 USP9Y BNIP3 SYNE2 SGCB UTY ST3GAL5 NDUFA8 NLGN4Y TOR1A LOC112694756 RELN BNIP3L ZFY HAVCR1

Decreased expression (16):
- MTERF3 (mitochondrial transcription termination factor 3)
- TXNDC9 (thioredoxin domain containing 9)
- TIMP1 (TIMP metallopeptidase inhibitor 1)
- ITFG1 (integrin alpha FG-GAP repeat containing 1)
- KIF14 (kinesin family member 14)
- UFM1 (ubiquitin fold modifier 1)
- CD44 (CD44 molecule (IN blood group))
- STXBP2 (syntaxin binding protein 2)
- ELAC2 (elaC ribonuclease Z 2)
- KDM5C (lysine demethylase 5C)
- MRPS31 (mitochondrial ribosomal protein S31)
- DNAJA3 (DnaJ heat shock protein family (Hsp40) member A3)
- SMC1A (structural maintenance of chromosomes 1A)
- PPIE (peptidylprolyl isomerase E)
- LOC124905557 (eukaryotic translation initiation factor 1A, X-chromosomal)
- CDT1 (chromatin licensing and DNA replication factor 1)
